Experiment: HNF4A KO MOUSE GSE3124 CREEDSID GENE 200 DOWN
Species: Mus musculus (genes given as human orthologs)
Database: ChEA3 benchmark signatures
Content: genes that go down after a single transcription factor is knocked out, knocked down or overexpressed (GEO study)

Genes (298):
ESD, SLC5A1, SULT1D1P, TXNDC17, SLC37A4, ADH4, ETFDH, HMGCS1, SRSF5, PICALM, SLC22A1, RPL13A, ACAA2, CCT6A, PLS1, HNRNPD, CLTA, CCL25, SAR1B, ACTG1, EEF1A1, KRT19, TMA7, RPS7, SLC7A7,
PHYH, CLTC, FTH1, GPD1, CCL5, ACTR2, RPS27A, DPP4, HADHA, GZMA, PDZK1, VDAC2, FAU, SLC47A1, TMEM230, GLTP, SLC3A2, CENPV, ME2, SPTSSA, STK17B, PSMA4, EPCAM, LGALS4, AK3,
SOD1, HKDC1, NEAT1, KRT8, SULT1B1, SOAT2, MT1A, CKB, RPL14, CHDH, CALM1, ARG2, PCBP1, NDUFAB1, CTSZ, COPA, ALDH9A1, QDPR, CALR, CEPT1, DSTN, POR, NAT8, MYH14, CRIP1,
LCT, NIPSNAP3B, CYB5R3, VMP1, RPS23, FABP1, DPEP1, RPL26, FAM151A, DDC, CCS, MSMO1, EEF1B2, TM6SF2, ABCD3, PHGR1, AADAC, RPL4, RPL38, TMIGD1, RAB8A, EEF2, MDH2, SLC4A7, CASP7,
OAT, HSP90B1, RBM47, REG3A, ALDH3A2, S100A10, HSD17B11, DAZAP2, HADHB, SLC7A9, TPT1, ACTB, HEXB, CANX, SCP2, RPS14, MAPK6, JUNB, PTGR1, PLGRKT, CAT, ALDH1A1, CDH1, PSMA3, SLC25A20,
NACA, MRPL39, AQP1, SFMBT2, ATP5F1B, ECI1, UBC, PRAP1, MCFD2, NDUFA6, MME, LDHA, ACADVL, GIP, COXFA4, UGT1A10, NT5C, PPIA, PLBD1, OSTC, PGRMC1, CUBN, ABCB4, TKFC, RPL36A,
POMP, EZR, AOC1, MGST1, CTH, MT2A, PSME2, ACO1, PELI1, MGST2, ENPEP, PRXL2B, GNG12, CYC1, SLC51A, REEP6, DGAT1, ZBED5, SUCLA2, PEPD, BST1, ADA, TREH, MPND, SEM1,
GNA11, MARCHF6, VIL1, VNN1, CLDN7, KRT20, GSTA3, YBX3, TM4SF5, PLAC8, CGREF1, ANKRD33, APOA1, RPL21, CDH17, CD81, SLC2A2, RPL35A, HSD17B4, NDUFB6, ZMYND10, XPNPEP2, LRRC59, CYP4B1, SLC15A1,
GPT, PPP1CC, IL23A, NQO1, ANXA13, RPL3, NTS, SLC25A10, CBR1, MYO5B, ARPC3, ALDH1B1, PRPSAP1, ETFA, H3-3B, ACE2, HPGD, ACOX1, NARS1, TMEM50B, PLA2G2A, UGDH, CYFIP1, CALML4, AMN,
SLC27A2, ITPK1, PCK1, ABCG2, IDH1, XPNPEP1, MERTK, MEP1B, TSTD1, SYNJ2BP, RAB1A, PYGM, ME1, ANXA4, SLC27A4, FABP2, TSPAN8, CMBL, RPS29, NHERF1, CKMT1A, ACTRT1, P4HB, PLIN3, SEC14L2,
GIPC2, MOGAT2, GSTA1, TPD52, MAOA, RPS8, ACY1, DNASE1, GLUD1, RPL23, MRFAP1, GCLC, SELENOP, LYPLA1, RPS4X, BSG, DYNC1LI1, MS4A10, PMP22, CNDP2, GSTO1, GSTM3, ASPA, RETSAT, ATP5MC3,
ACADM, MOCS2, CPS1, SLC25A15, ACSL5, SGK1, H2AZ2, CNBP, HINT1, SLC7A8, ANPEP, LAP3, RAB5C, GPCPD1, MPP1, GGT1, TMBIM6, OTC, SCIN, MBNL1, UGT2A3, SEC23A, GSTM1
